Organism: Homo sapiens
Source: Harmonizome dataset Tahoe Therapeutics Tahoe 100M Perturbation Atlas
Set type: drug perturbation
Association: gene-drug perturbation associations by differential expression of gene following drug perturbation
Measurement: gene expression by RNA-seq

Increased expression (100):
- GAPDH (glyceraldehyde-3-phosphate dehydrogenase)
- PABPC1 (poly(A) binding protein cytoplasmic 1)
- HSP90AA1 (heat shock protein 90 alpha family class A member 1)
- FTL (ferritin light chain)
- HSP90B1 (heat shock protein 90 beta family member 1)
- IGFBP3 (insulin like growth factor binding protein 3)
- ITGA2 (integrin subunit alpha 2)
- HSP90AB1 (heat shock protein 90 alpha family class B member 1)
- S100A6 (S100 calcium binding protein A6)
- LDHA (lactate dehydrogenase A)
- FTH1 (ferritin heavy chain 1)
- RACK1 (receptor for activated C kinase 1)
- ERC2 (ELKS/RAB6-interacting/CAST family member 2)
- HNRNPA1 (heterogeneous nuclear ribonucleoprotein A1)
- UBC (ubiquitin C)
- ENO1 (enolase 1)
- EIF4G2 (eukaryotic translation initiation factor 4 gamma 2)
- ARRDC3 (arrestin domain containing 3)
- RPLP1 (ribosomal protein lateral stalk subunit P1)
- PLOD2 (procollagen-lysine,2-oxoglutarate 5-dioxygenase 2)
- ALCAM (activated leukocyte cell adhesion molecule)
- ACTG1 (actin gamma 1)
- YBX1 (Y-box binding protein 1)
- RPLP0 (ribosomal protein lateral stalk subunit P0)
- CTNNB1 (catenin beta 1)
- EEF1A1 (eukaryotic translation elongation factor 1 alpha 1)
- APLP2 (amyloid beta precursor like protein 2)
- HMGA1 (high mobility group AT-hook 1)
- LOC112694756 (uncharaterized LOC112694756)
- POTEF (POTE ankyrin domain family member F)
- MSN (moesin)
- LOC102724023 (glutamine amidotransferase class 1 domain containing 3B)
- TXNRD1 (thioredoxin reductase 1)
- HSPA8 (heat shock protein family A (Hsp70) member 8)
- HSPD1 (heat shock protein family D (Hsp60) member 1)
- IFI16 (interferon gamma inducible protein 16)
- EEF1G (eukaryotic translation elongation factor 1 gamma)
- ZSWIM6 (zinc finger SWIM-type containing 6)
- S100A10 (S100 calcium binding protein A10)
- PKM (pyruvate kinase M1/2)
- TMSB4X (thymosin beta 4 X-linked)
- FHIP1A (FHF complex subunit HOOK interacting protein 1A)
- BRD2 (bromodomain containing 2)
- EEF2 (eukaryotic translation elongation factor 2)
- NUCKS1 (nuclear casein kinase and cyclin dependent kinase substrate 1)
- ELL2 (elongation factor for RNA polymerase II 2)
- PCBP2 (poly(rC) binding protein 2)
- LAMB3 (laminin subunit beta 3)
- NDRG1 (N-myc downstream regulated 1)
- EIF2AK2 (eukaryotic translation initiation factor 2 alpha kinase 2)
- ZFP36L1 (ZFP36 like 1 zinc finger CCCH-type)
- RPL30 (ribosomal protein L30)
- CANX (calnexin)
- RPS2 (ribosomal protein S2)
- FHIT (fragile histidine triad diadenosine triphosphatase)
- KIAA1217 (KIAA1217)
- RAB7A (RAB7A, member RAS oncogene family)
- TXNIP (thioredoxin interacting protein)
- TMBIM6 (transmembrane BAX inhibitor motif containing 6)
- PARP14 (poly(ADP-ribose) polymerase family member 14)
- EGR1 (early growth response 1)
- NPM1 (nucleophosmin 1)
- RPL8 (ribosomal protein L8)
- P4HB (prolyl 4-hydroxylase subunit beta)
- LDHB (lactate dehydrogenase B)
- FXR1 (FMR1 autosomal homolog 1)
- HSPA5 (heat shock protein family A (Hsp70) member 5)
- TPM3 (tropomyosin 3)
- LYN (LYN proto-oncogene, Src family tyrosine kinase)
- ARIH1 (ariadne RBR E3 ubiquitin protein ligase 1)
- SGMS2 (sphingomyelin synthase 2)
- MYH9 (myosin heavy chain 9)
- EXT1 (exostosin glycosyltransferase 1)
- PRRC2C (proline rich coiled-coil 2C)
- RAB11FIP1 (RAB11 family interacting protein 1)
- BNIP3L (BCL2 interacting protein 3 like)
- RYBP (RING1 and YY1 binding protein)
- IL6ST (interleukin 6 cytokine family signal transducer)
- STAT1 (signal transducer and activator of transcription 1)
- RUNX1 (RUNX family transcription factor 1)
- HILPDA (hypoxia inducible lipid droplet associated)
- GLS2 (glutaminase 2)
- ERRFI1 (ERBB receptor feedback inhibitor 1)
- TAGLN2 (transgelin 2)
- ELF3 (E74 like ETS transcription factor 3)
- CTSB (cathepsin B)
- FN1 (fibronectin 1)
- MBNL1 (muscleblind like splicing regulator 1)
- VGLL3 (vestigial like family member 3)
- HIVEP2 (HIVEP zinc finger 2)
- MARCKS (myristoylated alanine rich protein kinase C substrate)
- TSC22D2 (TSC22 domain family member 2)
- RPL3 (ribosomal protein L3)
- CCNI (cyclin I)
- ABTB2 (ankyrin repeat and BTB domain containing 2)
- NFKB1 (nuclear factor kappa B subunit 1)
- G0S2 (G0/G1 switch 2)
- DSPP (dentin sialophosphoprotein)
- BHLHE40 (basic helix-loop-helix family member e40)
- NUFIP2 (nuclear FMR1 interacting protein 2)

Decreased expression (100):
RPS29, TPT1, PTMA, TMSB10, LIMCH1, RPLP2, HNRNPH1, RPL37A, HLA-B, NPEPPS, RPS23, RPL31, RPS25, STRN3, WSB1, SCD, LPP, LMO7, RPL36A, MBOAT2, MARCHF6, RPL9, TM4SF1, MT2A, ITCH,
CCND1, RPS27A, RPL38, SMURF2, RPS13, ENO2, ARHGAP29, KDM3A, RBM39, CNOT2, ISG15, RPS10, RPL36, RASA2, RPS24, BASP1, AP3B1, ARL6IP1, FUT8, MDM2, RPS15, PDLIM5, TMEM263, CAVIN1, ABCA1,
TOP1, BCAR3, RPS11, PTPN12, KCNQ5, SEMA3A, RPS21, SEC23A, VCL, UQCRB, HLA-A, RAD21, ZFAND3, COPA, SACK1A, CDC73, GPCPD1, SH3KBP1, UBE2B, KMT2C, RPL19, FAM3C, RPL36AL, RPS3, COX6C,
ARID4B, OGA, GNAS, MAP4, DIP2B, IER5, PICALM, CD2AP, TFG, ASPH, IFI6, MYO6, NEK7, YWHAZ, TANC2, HOOK3, COL1A1, MYL12A, PLAUR, WDFY3, CLDN12, RPS17, PALM2AKAP2, FRMD5, NT5C2

Set: LY-2584702 (tosylate salt)_NCI-H2347
LY-2584702 (tosylate salt) perturbation in NCI-H2347 cell line (Tahoe Therapeutics)
